# NFKB1 INACTIVATION HUMAN GSE20667 CREEDSID GENE 2574 UP

Organism: Homo sapiens
Source: ChEA3 benchmark signatures
Content: genes that go up after a single transcription factor is knocked out, knocked down or overexpressed (GEO study)

Genes (262):
WBP11, PNRC1, MMADHC, SEC61G, ARF4, MSMO1, EIF5, TBPL1, AFG3L2, DHCR24, MLLT11, TUBA1A, TFRC, SNRNP40, SLC25A46, SERTAD1, CFL1, PSMD14, UBE2T, COX17, NDUFS5, FBXO5, RRAGC, MMGT1, IMPA1,
CCNG2, SLC30A1, RAN, SNRPG, JUN, CDCA8, TUBB2A, ATF4, NOP10, HIF1A, TMEM50A, NUSAP1, NFKBIA, DCTN6, KLF10, CRK, NDUFB4, NCAPG, NEK2, TPX2, MT1F, SRP19, SF3B6, GLO1, C1D,
CYP51A1, FTH1P5, ARL6IP1, COX6A1, TXNRD1, PANK3, TMSB4X, ACYP1, TERF2IP, MT1E, PSMD12, POMP, IDI1, CKS1B, GNAI3, FDPS, SEM1, HMGB2, HSPA8, EIF1, CKAP2, TMX2, MT-CO2, MT2A, TUBB4B,
PTTG1, SKP1, CCNA2, NDUFB3, EIF4A3, SFPQ, MIR663AHG, MRPL13, USP11, MORF4L2, OAZ1, TMEM71, H3-3B, HEXB, SHCBP1, PSMB1, CYCS, SDCBP, RACGAP1, B2M, COX7B, HMGCR, KIF2C, KIF20A, SPC25,
RBX1, RPL36AL, TRAPPC4, LRIF1, PUM1, TUBA1B, RTN4, FAM111A, NPC2, COPS5, MT1X, UBE2S, DBF4, TUBB3, PLP2, KPNA2, DDX39A, BCAS2, NDUFA1, SNRPB2, MFSD1, MT1HL1, ARMCX3, MORF4L1, H2AZ1,
DENND6A, PSMB3, MARCKSL1, PPM1B, HMGCS1, CSE1L, MT-ND3, DNTTIP2, BRD2, AURKA, CHIC2, MT1H, SLC71A1, CKS2, FADS1, SOD1, DYNLL1, CRLF3, PTBP1, HMMR, UBC, CLTA, SELENOK, SRP14, CDC20,
MAP1LC3B, MRPL47, H2AC19, PSMA6, RBBP7, TMA7, MAPRE1, NDUFA12, BTG3, CENPW, DLGAP5, JPT1, DNAJA1, ANLN, HAT1, ITM2B, CDK1, GTF2B, NAE1, SIRT1, PSMB2, ATP5MK, FDFT1, ARHGAP19, SLIRP,
TTK, TPRKB, TNPO1, PMAIP1, PSMA4, ATP5ME, COX6C, GADD45A, KIF18B, GTSE1, CCNB1, GMNN, DEPDC1, SLC38A2, FAM53C, ARL8B, SDE2, MT-ATP6, CMC2, MAD2L1, MRPS30, RRM2, UBA52, FEN1, UQCRFS1,
SACK1D, CENPA, NDUFA6, YTHDF2, SGO2, JUND, UBE2A, NUP37, TOP2A, TRAPPC2, MT-ND4, MT-ND2, GNG5, COXFA4, PNPLA8, GSKIP, CTR9, PCNA, MRPL49, ERH, UBB, COX7A2, ID2B, MT1G, DBI,
TMSB10, NUF2, HSP90AA1, ATP6V0B, EVI2A, MYL6, ANXA7, OCIAD2, RAB1A, INSIG1, LAMTOR5, NEIL3, PSMA1, IER5, MT-CO1, H4C3, RNF11, MT-ND6, UBQLN2, PRDX1, PTPRO, ZNG1A, COPB1, UBE2C, PPP4R2,
GOLPH3, DCAF6, RPL27, HYLS1, TDP2, PBK, TUBA1C, HNRNPK, KIF11, MOB4, VBP1, CDKN3
